Organism: Homo sapiens
Source: Harmonizome dataset NIBR DRUG-seq U2OS MoA Box Gene Expression Profiles
Set type: drug perturbation
Association: gene-drug perturbation associations by differential expression of gene following drug perturbation
Measurement: gene expression by RNA-seq

Increased expression (4):
MYL6, APRT, ABCC9, DFFA

Decreased expression (11):
- DHRS2 (dehydrogenase/reductase 2)
- TRABD (TraB domain containing)
- ATP6V0B (ATPase H+ transporting V0 subunit b)
- RNASEH2A (ribonuclease H2 subunit A)
- RANGAP1 (Ran GTPase activating protein 1)
- FOSL1 (FOS like 1, AP-1 transcription factor subunit)
- MLF2 (myeloid leukemia factor 2)
- POLR2E (RNA polymerase II, I and III subunit E)
- MT1E (metallothionein 1E)
- ATP5F1D (ATP synthase F1 subunit delta)
- SNX18 (sorting nexin 18)

Set: AC-71-VV28_1uM
Dose=1uM, 2-(4-(2-Chloro-4-((1-(methylsulfonyl)piperidin-4-yl)methyl)phenoxy)piperidin-1-yl)-5-ethylpyrimidine, GPR119 agonist targeting GPR119 (Novartis, 44237714)
Link: https://pubchem.ncbi.nlm.nih.gov/compound/44237714
